ERBB2 OE HUMAN GSE43730 SAMPLE 1133
Homo sapiens, KEA3, kinase perturbations GEO library

Content: genes that change after a single kinase is perturbed (GEO study)

Genes (419):
DEFB131A, LOC157740, MINDY2, GNA15, OCR1, KLK10, SACK1B, FRY, AGA, MMP28, OR2AE1, GABARAPL1, KIR2DL1, MUCL3, ZNF737, KLF4, LHFPL6, FOLH1, ZNF350, MIRLET7A2, MTSS1, MEIS1, SANBR, VAV3, ZNF404,
TMEM117, ANXA8, ITGA3, RBM11, ADRB2, SNORA36C, ACTR3C, CA12, C1orf21, SLC16A2, TNFAIP3, BDKRB2, TMEM14EP, SPINK7, RCAN3, CAMK2N1, DUOX1, ZNF577, CDH8, SLC10A7, BDKRB1, KRT6C, ARHGEF3, CEACAM1, AQP3,
C6orf52, SNORD58A, C1orf54, MRGPRX3, PCLO, APOBEC4, RNF152, RARRES1, NCF2, TCN1, SNORD43, SNORA21, STYK1, SNORD50A, DUSP1, PATJ, HIVEP2, CLCA2, OSBP2, RAB38, SENP7, ANGPTL3, TRPC1, SPRR1A, GJB5,
HBEGF, GRIP1, TMEM154, NDRG1, PI3, RNF144B, EXOC6B, SUMO1P3, PLD2, ZNF256, SERINC2, TP53TG1, CROT, INPP5D, ZNF45, EPAS1, NEO1, SERPINB5, THSD1, MR1, GRHL3, OR2A4, ESRP1, MAST4, ZNF750,
TRIML2, KIAA0825, ITGA2, COBLL1, SAT1, HSP90B2P, SLC35D2, NUAK2, ERVW-1, FGFR2, HSPA1L, MAOA, CD59, EML6, ZNF100, RNU5B-1, KRT15, JHY, BORCS7, SPRR1B, LOC100129884, TRIM38, LOC100127886, SPATA20, MIR205HG,
MPZL2, SNORA50A, GCNT4, SNORD56B, S100A8, PDCD4, C1orf74, SNORD59A, N4BP2, SYN3, SERPINE1, LMO7, CSTA, KRT10, PDGFD, FLRT2, PTPRZ1, GPR87, TTC39B, PCDHB5, TC2N, TLL1, FRMD6, DGKA, NIPAL1,
TP63, SNORD38B, NTAQ1, CARD6, TRIM29, CASP1, ANO10, HRNR, PLET1, IL20RB, ABCA12, ZHX2, PELI1, ZNF224, ZNF185, SERPINB13, ORM1, KITLG, AP1M2, TCP11L2, SCD5, GM2A, TBC1D19, LRRK2, A2ML1,
DRC9, NFIA, SNORD61, GSTP1, RPEL1, SLC44A2, GAGE2E, CTSV, XDH, CD24, TGFB3, SLC2A9, NRG1, FBLN1, GAREM1, TGM1, RIMKLB, DNAPTP3, PIP4P2, ADGRG2, MT1X, RAET1E, IGFBP7, FYB1, DSG3,
CAMK4, TIMP3, NEMP2, TAS2R4, KRT16P3, ITGB4, ARL4D, ZNF136, IL1A, HSP90AA6P, MBOAT2, KIR2DL5B, TRAF3IP3, PPP1R15A, KLK7, CCNG2, OPTN, SNORD20, BMAL1, SFR1, LAMP2, SND1-IT1, KLF8, SLC9A9, SPRR3,
DHRS3, HERC6, LOC100130876, PNLIPRP2, NECTIN1, YPEL5, MAP1B, ZNF285, CDKL2, PCDHB14, C1orf116, ZNF667-AS1, FYN, CXCL11, MGP, CYP4Z1, MOB3B, CCDC68, S100A3, RASSF6, DHRS2, SERPINB2, EPB41L4A, FLJ45950, GPR183,
MID2, PLXDC2, EHHADH, EDN1, SLC25A27, SLC22A15, SYCP2, KRT6A, EPGN, JAK2, KCNJ15, TAS2R39, MLANA, S100A7, ZNF487, DHRS1, CSMD3, FLRT3, LAD1, AFAP1L2, TAS2R20, MRAS, ZNF699, ZNF713, FXYD3,
IL1RN, LTBP1, FAP, UBE2Q2, DSC2, RASSF5, KIF13A, TCEAL9, COL17A1, ARHGAP42, CCDC80, TNFSF10, CA2, SNAI2, POF1B, VGLL3, SRGAP1, PLD5, DSC3, ELAPOR2, TAS2R31, ANGPT2, AKR1C2, GPR21, SLC37A2,
C5, ATL1, LYST, B4GALT4, C5orf63, RALGAPA1, KRT17, FOS, VWA5A, ZNF558, IL18, SLITRK6, EIF4E3, MIR221, PTPN13, GSDME, PIR, RNF19B, KRT14, ZNF845, SNORD52, ZNF383, ZNF204P, SPTSSB, LOC100287290,
XK, APLF, ERMAP, GPRC5D, S100A14, RGS2, MMP14, CSRP2, JUP, TCF7L1, SLC6A14, KRT6B, SLC7A11, LINC02912, ANK3, SETBP1, KRT16, LOC100506990, IRF6, RASA4, CADM3, MAN1A1, ALPK1, MIR29C, CDH1,
RNU5A-1, OAS1, FRK, LIMA1, SRPX2, VARS2, SYNE2, CFAP20DC, SPRR2A, KLF7, SNORA36A, RPSAP52, FGFBP1, CCDC146, FN1, PCDHB13, SAMD9L, SAMD9, DENND2C, TMEM31, TMC7, SCEL, CYP4F11, CLDN20, PLA2R1,
GPAM, PRKCH, WSB1, IL1B, PPP4R1L, PLPP6, SGK1, TXNIP, FAT2, VSNL1, TP53I3, FRMD4B, GPR22, TRIM22, PSTPIP2, LPAR6, CTSK, SRGAP3, STARD7-AS1, SLPI, RPL39L, ITGB6, SERPINB3, ZBED2, PALMD,
SLC44A5, LINC01560, SCNN1G, RNF141, CPQ, MSRA, GABPB2, AKR1C3, GRAMD2B, TPRG1, ERV3-1, MFAP5, RAC2, KCNJ13, FBXO3, CATSPER2, RNF180, DAAM1, DSG1
